Gene list: 9hr carbon tetrachloride
Species: Rattus norvegicus
Database: Enrichr library TG GATES 2020
Set type: genes differentially expressed in rat or human cells and tissues after a compound
Resource: https://toxico.nibiohn.go.jp/english/

Genes (102):
- Aldh1a1 (aldehyde dehydrogenase 1 family, member A1)
- Aldh1b1 (aldehyde dehydrogenase 1 family, member B1)
- Anks4b (ankyrin repeat and sterile alpha motif domain containing 4B)
- Anxa7 (annexin A7)
- Arfgap3 (ARF GTPase activating protein 3)
- Arrdc3 (arrestin domain containing 3)
- Atp8b1 (ATPase phospholipid transporting 8B1)
- Avpr1a (arginine vasopressin receptor 1A)
- Bco1 (beta-carotene oxygenase 1)
- Bfar (bifunctional apoptosis regulator)
- Bhlha15 (basic helix-loop-helix family, member a15)
- Ccar1 (cell division cycle and apoptosis regulator 1)
- Cct8 (chaperonin containing TCP1 subunit 8)
- Cdkl4 (cyclin-dependent kinase-like 4)
- Cfd (complement factor D)
- Cldn10 (claudin 10)
- Creld2 (CRELD disulfide isomerase 2)
- Crip2 (cysteine-rich protein 2)
- Crot (carnitine O-octanoyltransferase)
- Cth (cystathionine gamma-lyase)
- Cxcl12 (C-X-C motif chemokine ligand 12)
- Cyfip2 (cytoplasmic FMR1 interacting protein 2)
- Ddah1 (dimethylarginine dimethylaminohydrolase 1)
- Ddit3 (DNA-damage inducible transcript 3)
- Dlgap1 (DLG associated protein 1)
- Dnajb9 (DnaJ heat shock protein family (Hsp40) member B9)
- Eif1a (eukaryotic translation initiation factor 1A)
- Fabp7 (fatty acid binding protein 7)
- Fbxo30 (F-box protein 30)
- Fgf1 (fibroblast growth factor 1)
- Fzr1 (fizzy and cell division cycle 20 related 1)
- G0s2 (G0/G1switch 2)
- Gck (glucokinase)
- Ggct (gamma-glutamyl cyclotransferase)
- Gmppb (GDP-mannose pyrophosphorylase B)
- Golph3l (golgi phosphoprotein 3-like)
- Got1 (glutamic-oxaloacetic transaminase 1)
- Grtp1 (growth hormone regulated TBC protein 1)
- Hhex (hematopoietically expressed homeobox)
- Hmgcr (3-hydroxy-3-methylglutaryl-CoA reductase)
- Hspa13 (heat shock protein family A (Hsp70) member 13)
- Htatip2 (HIV-1 Tat interactive protein 2)
- Hyou1 (hypoxia up-regulated 1)
- Id4 (inhibitor of DNA binding 4)
- Igg-2a (gamma-2a immunoglobulin heavy chain)
- Isg15 (ISG15 ubiquitin-like modifier)
- Isyna1 (inositol-3-phosphate synthase 1)
- Lman1 (lectin, mannose-binding, 1)
- LOC102547700 (uncharacterized LOC102547700)
- LOC102555400
- Ly86 (lymphocyte antigen 86)
- Manf (mesencephalic astrocyte-derived neurotrophic factor)
- Mrpl49 (mitochondrial ribosomal protein L49)
- Mthfr (methylenetetrahydrofolate reductase)
- Nol3 (nucleolar protein 3)
- Nqo1 (NAD(P)H quinone dehydrogenase 1)
- Nt5dc1 (5'-nucleotidase domain containing 1)
- Nt5e (5' nucleotidase, ecto)
- Omd (osteomodulin)
- Osbp (oxysterol binding protein)
- Pdia4 (protein disulfide isomerase family A, member 4)
- Pdia5 (protein disulfide isomerase family A, member 5)
- Pex5l (peroxisomal biogenesis factor 5-like)
- Pfkfb1 (6-phosphofructo-2-kinase/fructose-2,6-biphosphatase 1)
- Plaa (phospholipase A2, activating protein)
- Plekhb1 (pleckstrin homology domain containing B1)
- Popdc2 (popeye domain cAMP effector 2)
- Prlr (prolactin receptor)
- Prss32 (protease, serine, 32)
- Psma1 (proteasome 20S subunit alpha 1)
- Psmc5 (proteasome 26S subunit, ATPase 5)
- Psmd14 (proteasome 26S subunit, non-ATPase 14)
- Ptpn21 (protein tyrosine phosphatase, non-receptor type 21)
- Rhpn2 (rhophilin, Rho GTPase binding protein 2)
- Rin2 (Ras and Rab interactor 2)
- Rnf125 (ring finger protein 125)
- Rnmt (RNA (guanine-7-) methyltransferase)
- Sec22b (SEC22 homolog B, vesicle trafficking protein)
- Sec63 (SEC63 protein translocation regulator)
- Selenos (selenoprotein S)
- Setd4 (SET domain containing 4)
- Slc34a2 (solute carrier family 34 member 2)
- Snx10 (sorting nexin 10)
- Srp54a (signal recognition particle 54A)
- Stk4 (serine/threonine kinase 4)
- Tifa (TRAF-interacting protein with forkhead-associated domain)
- Tmed3 (transmembrane p24 trafficking protein 3)
- Tmed9 (transmembrane p24 trafficking protein 9)
- Tmem184c (transmembrane protein 184C)
- Tnfrsf9 (TNF receptor superfamily member 9)
- Tnpo1 (transportin 1)
- Tpm3 (tropomyosin 3)
- Twnk (twinkle mtDNA helicase)
- Uba5 (ubiquitin-like modifier activating enzyme 5)
- Ube2b (ubiquitin-conjugating enzyme E2B)
- Ubxn4 (UBX domain protein 4)
- Ufl1 (Ufm1-specific ligase 1)
- Unkl (unk like zinc finger)
- Wsb1 (WD repeat and SOCS box-containing 1)
- Xpnpep2 (X-prolyl aminopeptidase 2)
- Zfand2a (zinc finger AN1-type containing 2A)
- Zwint (ZW10 interacting kinetochore protein)
